Gene set: CPC001 VCAP 24H-clobenpropit dihydrobromide-10.0
Species: Homo sapiens
Database: Enrichr library LINCS L1000 Chem Pert
Set type: genes differentially expressed after treatment with a drug or compound
Resource: https://clue.io/

Up-regulated or higher (13):
GP2 HACD3 ACSL5 CACYBP NAXD DSG2 BAX ARHGAP28 GNB5 DNAJC9 CA12 CDK2 CPNE6

Down-regulated or lower (4):
- CUL9 (cullin 9)
- IGFALS (insulin like growth factor binding protein acid labile subunit)
- NRP1 (neuropilin 1)
- PPIA (peptidylprolyl isomerase A)
